Gene list: CPC015 MCF7 6H-oxibendazole-10.0
Species: Homo sapiens
Database: Enrichr library LINCS L1000 Chem Pert
Set type: genes differentially expressed after treatment with a drug or compound
Resource: https://clue.io/

Up-regulated or higher (10):
MELK, C5, EP300, DNAJC9, CLN3, CRB1, CASKIN2, AAGAB, CD8B, KNG1

Down-regulated or lower (11):
- GAR1 (GAR1 ribonucleoprotein)
- KCNA10 (potassium voltage-gated channel subfamily A member 10)
- SYT11 (synaptotagmin 11)
- P2RY2 (purinergic receptor P2Y2)
- P2RY14 (purinergic receptor P2Y14)
- ALPG (alkaline phosphatase, germ cell)
- KCNA2 (potassium voltage-gated channel subfamily A member 2)
- RBCK1 (RANBP2-type and C3HC4-type zinc finger containing 1)
- CDC14B (cell division cycle 14B)
- CEP85 (centrosomal protein 85)
- IDH1 (isocitrate dehydrogenase (NADP(+)) 1)
